Set: CPC006 NCIH596 6H-temsirolimus [ci779]-10.0
Species: Homo sapiens
Database: Enrichr library LINCS L1000 Chem Pert
Set type: genes differentially expressed after treatment with a drug or compound
Resource: https://clue.io/

Up-regulated or higher (103):
SLC22A1 PRNP ACLY ARHGAP12 ALG12 GYS1 HUNK PWP1 PSG3 HTR5A ADAM28 ZNRF4 TANC2 GFAP ING1 IL17RC TERF1 ZP2 PODXL CHD5 CYP4A11 NRG1 HNRNPH2 NQO2 KERA
ITIH4 ITGB1 CETN1 CTSB POLR1HASP ATF5 CEP76 NPAS2 STK38 ENTREP3 COCH NPM1 DDX31 LDLRAP1 ADCY9 NPRL3 MAB21L1 MNAT1 DKFZP434A062 FUBP1 HUS1 SPINK2 ADA XK ALDH3A2
ADD3 ZNF821 CRY2 ZRSR2 AOX1 PLXNA1 HAVCR1 TBC1D31 ATP6V0A2 PCMT1 FRS2 ANKRA2 ZNF93 PLSCR2 CLIP1 RFX1 CALD1 ZNF84 RNF34 ELP4 ABR ACOT9 TAX1BP1 ZNHIT1 APIP
CUL4B TRPM3 BAG3 SIKE1 C5 KAZALD1 CLU PTK2B CCDC85B ITCH ATP5PF PDGFRL ZNF839 GALR2 ATP2B3 C2CD5 INF2 PPFIBP1 TBC1D1 FOXD2 LOC145678 RIMS2 ACTL7A ARHGDIA DPT
KLHL27 SLC29A1 COPS8

Down-regulated or lower (57):
ABHD2 ADCY2 ADGRB3 ADRA1A AICDA APMAP APOC4 ATXN7L1 AURKA B4GALT4 BAHD1 BRAP C6orf62 CD164 CDC14B CEP135 CIAO1 CLASP2 DLGAP1 EDDM3B ELK4 ENPP1 EPS8 FAM234B FNDC3A
FPGS GGTLC2 HCG4B HLA-DRA HSPH1 IFNA2 IGHM IL16 ITGB3 KRT84 LAMB4 LIPA MELK NR2F6 PHGDH PMP22 PMPCA PNLIPRP2 PYGL RAB27A RARB RREB1 SLC2A6 ST3GAL6 TMEM230
TMT1A ZNF783 ZNHIT2 ZNHIT6 ZSCAN18 ZSCAN2 ZWILCH
